Organism: Mus musculus (genes given as human orthologs)
Source: Harmonizome dataset RummaGEO Gene Perturbation Signatures
Set type: gene perturbation
Association: gene-gene perturbation associations by differential expression of genes across RNA-seq samples from NCBI GEO
Measurement: gene expression by RNA-seq

Increased expression (183):
KIAA2012, MBOAT2, ORMDL1, LINC02268, CHST11, SCRG1, SLC38A3, TNFRSF11A, PPP1R1B, STXBP5, CRYZ, ULBP1, DACT1, MSI2, MFAP3, KLK8, UCMA, MGAT4A, GATA4, CYBRD1, WIPF1, P4HB, ARSI, FADS1, QKI,
SORT1, RASL11B, DHCR7, C1orf21, FMNL2, PRDM6, COL9A1, PLPPR5, FAM180A, VWA3B, NOD1, NID2, PPIB, TGM3, STARD8, GOLPH3, COMP, SOBP, TRIB3, TOR1AIP2, TMEM131, NPR3, HMCN1, ECRG4, RFLNA,
NR2C1, APBA1, KLF2, PAPSS2, FRZB, ATP1B2, CIBAR1, KCNS1, BCL11B, IRS1, ALG2, MYRF, SLC39A7, NINJ2, GPBP1, GRB10, SEMA5B, PPFIA2, PYCR1, TXNDC12, MGARP, SOWAHC, HLA-DMB, SLC35A2, TMED10,
PLAGL1, CAPN6, CPXM1, IL17D, LMAN1, SH3GL1, CD83, MSH4, MOXD1, SESN1, TMEM45A, POSTN, MAP3K3, NPAS3, PAX1, PPIC, EMILIN3, FOXA3, PPP1R3B, SMC4, DNAI1, ITGA9, GFAP, RPUSD1, COL2A1,
BMP6, PHF20, ZNF410, SCARB2, CDK17, SEC31A, CAMTA1, SNPH, UBL4A, TRAM2, COLGALT2, GPC6, TMEM39A, FBXO7, FBXL16, ATP8B1, STMP1, FRY, MATN3, TMEM47, MOSPD3, COL11A2, ARHGEF26, TSC22D4, FLVCR2,
PDIA5, NSG2, FXYD6, YIPF5, NRM, MATN1, PDLIM4, MBNL2, ARMC8, AGFG2, RUSC1, COL9A2, APPBP2, SPIDR, MEGF9, EXTL1, TMEM119, SERPINH1, LMF1, SOHLH2, HIGD1A, SUPT6H, VPS16, SETD2, MPZL1,
SEPTIN5, SLC41A1, ADGRL3, NUAK1, GPC2, TOP3A, TAB2, EDIL3, NMUR1, ZNF689, TNS3, FIGN, SCIN, NEO1, FGFR3, SNORC, VLDLR, FBXO42, SLC13A2, EPS15, CHADL, SOX8, MPPED2, PRSS16, WNT1,
CAVIN3, PGAP1, ASRGL1, KMO, MEST, CLEC3A, NFIC, ODF2

Decreased expression (71):
- TOP2B (DNA topoisomerase II beta)
- PPARD (peroxisome proliferator activated receptor delta)
- POLK (DNA polymerase kappa)
- SCOC (short coiled-coil protein)
- SERTAD1 (SERTA domain containing 1)
- MRI1 (methylthioribose-1-phosphate isomerase 1)
- PTPRE (protein tyrosine phosphatase receptor type E)
- EREG (epiregulin)
- TOR4A (torsin family 4 member A)
- DNMT3L (DNA methyltransferase 3 like)
- SEMA7A (semaphorin 7A (JohnMiltonHagen blood group))
- MYLK4 (myosin light chain kinase family member 4)
- GUF1 (GTP binding elongation factor GUF1)
- FOXC2 (forkhead box C2)
- CRYBG3 (crystallin beta-gamma domain containing 3)
- ZMIZ2 (zinc finger MIZ-type containing 2)
- BMAL1 (basic helix-loop-helix ARNT like 1)
- XPC (XPC complex subunit, DNA damage recognition and repair factor)
- CD151 (CD151 molecule (Raph blood group))
- ABCG2 (ATP binding cassette subfamily G member 2 (JR blood group))
- DPP8 (dipeptidyl peptidase 8)
- FBXO25 (F-box protein 25)
- NUDT21 (nudix hydrolase 21)
- DGKG (diacylglycerol kinase gamma)
- LPIN3 (lipin 3)
- ZNF697 (zinc finger protein 697)
- NPY1R (neuropeptide Y receptor Y1)
- LYPLA1 (lysophospholipase 1)
- RNF145 (ring finger protein 145)
- CD276 (CD276 molecule)
- NCKAP1 (NCK associated protein 1)
- TMEM132D (transmembrane protein 132D)
- ZNF23 (zinc finger protein 23)
- C6orf118 (chromosome 6 open reading frame 118)
- OPN4 (opsin 4)
- LRRC28 (leucine rich repeat containing 28)
- SLC25A4 (solute carrier family 25 member 4)
- ADAM9 (ADAM metallopeptidase domain 9)
- NCSTN (nicastrin)
- H3C13 (H3 clustered histone 13)
- TMEM43 (transmembrane protein 43)
- BLOC1S6 (biogenesis of lysosomal organelles complex 1 subunit 6)
- CTXN1 (cortexin 1)
- SLC25A37 (solute carrier family 25 member 37)
- GIGYF2 (GRB10 interacting GYF protein 2)
- CCDC3 (coiled-coil domain containing 3)
- PRKACA (protein kinase cAMP-activated catalytic subunit alpha)
- PRRX2 (paired related homeobox 2)
- SH3RF1 (SH3 domain containing ring finger 1)
- INF2 (inverted formin 2)
- TAF2 (TATA-box binding protein associated factor 2)
- TNFRSF13B (TNF receptor superfamily member 13B)
- SENP5 (SUMO specific peptidase 5)
- ENDOD1 (endonuclease domain containing 1)
- ZRSR2 (zinc finger CCCH-type, RNA binding motif and serine/arginine rich 2)
- FAM120C (family with sequence similarity 120 member C)
- LIF (LIF interleukin 6 family cytokine)
- SLC16A13 (solute carrier family 16 member 13)
- CLDN18 (claudin 18)
- AEBP2 (AE binding protein 2)
- EXT1 (exostosin glycosyltransferase 1)
- MUC5AC (mucin 5AC, oligomeric mucus/gel-forming)
- SH3KBP1 (SH3 domain containing kinase binding protein 1)
- MAP3K13 (mitogen-activated protein kinase kinase kinase 13)
- TBC1D8 (TBC1 domain family member 8)
- TMEM63B (transmembrane protein 63B)
- SLC25A43 (solute carrier family 25 member 43)
- MARS2 (methionyl-tRNA synthetase 2, mitochondrial)
- LHFPL2 (LHFPL tetraspan subfamily member 2)
- MCM3AP (minichromosome maintenance complex component 3 associated protein)
- PPCDC (phosphopantothenoylcysteine decarboxylase)

Gene set: GSE165647_6_v_3_cry2_mouse
sample cry2 low density âx80x93 biological replicate mefs /variation stable overexpression c myc wt 150 cells/well mouse embryonic fibroblasts vs sample cry2 s510l low density âx80x93 biological replicate mefs /variation stable overexpression c myc 150 cells/well mouse embryonic fibroblasts (RummaGEO, )
Study: GSE165647
Link: https://rummageo.com/term-search?q=GSE165647
